Organism: Homo sapiens
Source: Enrichr library L1000 Kinase and GPCR Perturbations
Set type: genes differentially expressed after knockdown, knockout, mutation or overexpression of the named gene
Resource: https://clue.io/

Up-regulated or higher (299):
ABCD1, ABCF3, ABT1, ACAP2, ADAM18, ADCY10, ADCYAP1R1, AGER, AGRP, AHDC1, ANGEL1, ANGPT4, ANGPTL3, AOC4P, ARSD, ARSF, ART1, ASMT, ATG5, ATP2B3, ATXN2, BMP7, BORA, BRD1, BRD7P3,
BRF1, BTF3, BTN2A2, C22orf31, CACNA1E, CACNG2, CARS1, CASZ1, CATR1, CBLB, CBX8, CCDC40, CCDC57, CCDC70, CCDC85B, CD36, CDH19, CDH7, CDK20, CHD4, CHD9, CHTOP, CNPY3, CNTN2, COX5A,
CRISP1, CYLC1, CYRIB, DCAF13, DCAF4, DDR1-DT, DDX49, DHX34, DNAH2, DNAJC4, DRICH1, DTWD1, DTX2P1-UPK3BP1-PMS2P11, DTX3, DUSP21, DYNC2I1, DYRK3, ECHDC2, EDN3, EFNA4, EFR3B, ELAC2, ELOA2, EPB41L4A, ERC2-IT1,
EXOSC2, EXOSC5, EXOSC7, FAM120C, FAM182B, FAM66D, FBXO46, FLJ11292, FTSJ3, GABRR2, GDF11, GDNF, GJA9, GNB1L, GNL3LP1, GP9, GPATCH2, GPN2, GPX5, GRIN2B, GRIP2, GRM4, GTF2F1, GTPBP1, GUCY1A2,
HAPLN1, HAUS2, HCG4B, HCN4, HES2, HOXD12, HRH2, HS3ST3B1, HSD17B3, HYOU1, IBA57, IGKV1D-8, IGSF9B, IL15RA, IL17A, IL18RAP, IL23A, ILF3, INO80D, IRGC, KCNJ14, KCNJ5, KCNJ9, KCNMB3, KDM8,
KIAA0319, KIAA0408, KIAA1654, KIF3B, KLHL1, KLK2, LAMB4, LARP7, LINC01587, LOC100130331, LOC100506571, LOC100507619, LOC647070, LOC92249, LPCAT3, LRRN2, LTC4S, LZTS1, MAGEA8, MAGEB3, MAGEB4, MAGOH, MAML3, MAP3K11, MAP3K3,
MAU2, MBTD1, MCF2L-AS1, MCF2L2, MED12, MED21, MED4, MGRN1, MIEF1, MKRN3, MLLT10, MMADHC, MOS, MRPS12, MSH3, MT2A, MTMR3, MTRF1L, MYBPC3, MYH8, MYO1C, MZF1, N4BP1, N4BP2L2-IT2, NBR2,
NCAPD2, NCLN, NEUROD6, NGLY1, NHLH2, NOL12, NOP2, NOX3, NR2C1, NR3C2, NUP188, OAZ3, OCLM, OPRK1, OR10H2, OR2B6, OR2J2, OR6A2, OR7A17, OSBPL7, PCDH11X, PCDH11Y, PCDHGA8, PCGF1, PCYT1B,
PDCD6, PDE1C, PDX1, PHB2, PHF20L1, PKD2L2, PKDREJ, PKM, PKP3, PLAAT2, PLK2, POGZ, POM121L2, PPBPP2, PPEF2, PRKCG, PTPRJ, PUF60, RAB6B, RARB, RARS2, RBM26, RBMXL2, REPS1, RFPL3,
RFX1, RHPN1-AS1, RORB, RPAP1, RPL18, RPL35A, RRP8, RSL24D1, S100A5, SCIN, SCN7A, SEC14L4, SEC24D, SEMG2, SENP5, SIGLEC7, SIX2, SIX5, SLC25A30, SP140L, SP4, SPACA1, SPATA1, SPG21, SPP1,
SPRED2, SPTAN1, SPTLC3, SRD5A2, STAG3L1, STX4, TAF1C, TAS2R7, TAX1BP1, TBX1, TCL6, TCP10L, TGS1, THPO, THUMPD1, TMEM8B, TP53AIP1, TRMT1, TRMT9B, TSN, TTLL5, TULP1, TWF2, TYROBP, UBE2L3,
UNC45A, USP27X, VEZT, VN1R1, VPREB3, WDR73, WNT16, XYLB, ZFTRAF1, ZNF12, ZNF160, ZNF221, ZNF44, ZNF446, ZNF460, ZNF580, ZNF586, ZNF667, ZNF768, ZNF771, ZNF780B, ZNF79, ZNF821, ZSCAN2

Down-regulated or lower (300):
ACOT7, ACP2, ACTL6B, ADAM20, ADAM5, ADAMTS7, AFF1, AGFG2, AGO2, AMBN, ANKRD12, ARHGAP24, ARHGEF17, ARID4B, ARRB1, ARSB, ATF6, ATF7, ATG4A, ATP6V0A1, B3GAT1, BLZF1, BNIP1, BRCA2, BUB1,
CALM1, CALU, CAMTA2, CCDC33, CCDC82, CCDC86, CCL22, CCT7, CDC25A, CDC42EP4, CDKN2A-AS1, CENPF, CENPI, CEP104, CEP112, CEP350, CETN3, CHAF1B, CLEC1B, CLN3, CLPS, CMA1, CNGB3, CNNM2, COLEC10,
CPAP, CPSF6, CRHR1, CRYBB3, CSTF1, CTNND2, CTRB2, CTRC, CTRL, CYP2U1, CYTH1, CYTH3, DAPK1, DDC, DHDDS, DLX2, DNAJB12, ECE2, ECEL1, EDAR, EGR4, EIF1, EIF5, EIF5B, EMSY,
ESRRB, EXTL1, FAM149B1, FANCA, FBXO41, FCHO1, FH, FOXC2, FOXE3, G6PC2, GART, GLP1R, GLP2R, GMFB, GOSR2, GPC5, GPR176, GPR32, GRIK5, GRM8, HACL2, HDAC6, HIC1, HMGB1, HNRNPUL2,
HPS1, HSPA8, HTR7P1, HTRA2, IARS2, IL21R, INF2, INPP4A, INTS3, ITIH5, ITSN2, JPT2, KDM5A, KIDINS220, KLF17P1, KLK14, KRT33B, KRT35, KRT37, KRT85, KRTAP5-9, LAMA1, LEPROT, LGALS2, LIM2,
LINC00474, LINC01963, LNPEP, MAN1A2, MAP1A, MCFD2, METTL5, MIF, MOSPD2, MRPL20, MRPS16, MRPS18A, MSH6, MTMR8, MTSS1, MUC8, MVP, MXRA8, MYCBP, MYO3A, NADK, NDST1, NDUFB4, NHERF4, NOP56,
NOTCH1, NOVA2, NPAT, NPC1L1, NPHS1, NR2F6, NRF1, NSF, NTN1, NUP85, NUS1P3, ONECUT2, OR2W1, ORMDL2, PACC1, PAK1, PDE11A, PDIA2, PICALM, PIGZ, PKNOX1, PLK4, PLOD1, PNLIP, PNLIPRP1,
POLG, POU3F2, PPFIA1, PPP2R1B, PPP2R5D, PPP2R5E, PPY, PRKAA1, PRKACG, PRSS1, PRSS53, PSMD2, PSME4, PTPRN, QSER1, RAD51, RASA3, RBBP6, RBM34, RBMY2FP, RER1, RETSAT, RGR, RHO, RIF1,
RIOX1, RIPK2, ROBO4, RPL13A, RPL23AP7, RPL37, RPL39, RPL39L, RPL7A, RPL9, RPN1, RPS15, RPS18, RPS6, RRH, RTCB, RUNX1T1, RUNX2, RXRB, SAP30, SERINC3, SERINC5, SESN1, SETD3, SFRP1,
SGCB, SGCD, SH3BP2, SH3YL1, SHBG, SIK2, SIPA1L1, SLC12A4, SLC13A2, SLC18A1, SLC22A17, SLC22A4, SLC25A11, SLC29A1, SLC35B1, SLC35F2, SLC6A2, SLC9D1, SMARCAL1, SMPD1, SMURF1, SNCA, SNX4, SNX6, SOCS5,
SOX14, SPTBN4, SPTLC2, SSTR1, STARD13, STMN2, STX2, SYNJ1, TAOK2, TAS2R16, TCHH, TCP1, TLR6, TMCO1, TMEM127, TMEM164, TNFSF12, TNPO2, TOPBP1, TPI1, TRAIP, TRBC1, TRBV10-2, TREH, TRGV5,
TRPV1, TSC1, TSSK1B, TUBA1B, TUBA1C, TUBA8, TXNDC9, TXNRD1, TYRP1, UBAP2L, UBE4B, UBR7, UNC50, UPK2, USP46, USP48, VENTXP1, VGLL3, WASHC5, WDR44, XRCC4, ZC3H7A, ZCCHC4, ZIC4, ZW10

Gene set: PAK1 knockdown 96h PC3
